Organism: Homo sapiens
Source: Harmonizome dataset Carcinogenome Chemical Perturbation Carcinogenicity Signatures
Set type: small molecule perturbation
Association: gene-small molecule perturbation associations by differential expression of gene following small molecule perturbation
Measurement: gene expression by L1000 assay

Increased expression (2):
- NRDC (nardilysin convertase)
- PIGB (phosphatidylinositol glycan anchor biosynthesis class B)

Decreased expression (10):
CXADR, CNDP2, PSMD10, MT1X, IGFBP7, CSRP2, MAFF, ARHGEF2, LIMD1, R3HCC1L

Set: CRCGN015_HEPG2_48H:G24
4,8-dihydroxy-2-quinolinecarboxylic acid 11.1 um perturbation at 48 h in HEPG2 (Carcinogenome)
